Organism: Mus musculus
Source: Enrichr library RNAseq Automatic GEO Signatures Mouse
Set type: genes differentially expressed between conditions of a GEO RNA-seq study

Up-regulated or higher (248):
4930523C07Rik, Ablim1, Abr, Acap1, Acp5, Acsbg1, Adcy6, Adgre5, Ahr, AIM1, Arhgap25, Arhgap4, Arhgap6, Arhgef18, Armcx3, Arsb, Atp1b1, Atp2a3, Atp2b4, Batf2, BC064078, Bex3, Bhlhe41, Camk2b, Camk4,
Casp7, Cass4, Cd1d1, Cd82, Cdc42ep3, Cdh17, Cdhr2, Cdkn2d, Clic5, Cnn2, Coxfa4l3, Cplx2, Cracdl, Crip1, Csrnp1, Ctnnd1, Cybb, Cyth4, Dclk2, Def6, Dguok, Dhrs3, Hrh2, Dio2, Dlg3,
Dlx1, Dnah5, Dnah8, Dock8, Ech1, Efhd1, Elovl7, Emp1, Ephb4, Eps8, Eps8l1, Erdr1x, Esyt1, Etv3, Evl, Fam234b, Fam78a, Fat1, Ffar2, Filip1, Fkbp5, Foxc1, Fut4, Fyn, Galnt10,
Galnt14, Gbp2, Gcnt1, Gem, Gm12250, Gm2a, Gm525, Gng12, Golm1, Gpr171, Grap2, Grb7, H2-Ab1, H2-K1, H2-Q4, H2-Q5, H2-Q6, H2-Q7, H2-T10, H2-T22, H2-T23, Haao, Hip1r, Hnf1b, Hs3st2,
Hvcn1, Icam2, Ifi27, Ifi30, Ifitm1, Ifitm3, Ighv2-2, Ighv2-3, Ikzf3, Il10ra, Il12rb1, Il21r, Impdh1, Iqsec1, Irf1, Irf4, Irf7, Irf9, Irgm2, Itga9, Itgal, Itm2b, Itpr1, Itpr2, Elk3,
Kcnmb1, Kifap3, Klf13, Lat, Lax1, Lck, Lgals3bp, Lgr5, Lhfpl2, Lhx2, Litaf, Lrrc49, Lrrfip1, Lrrk2, Lrrn3, Lsp1, Ly6a, Map7, Mapk4, Mdfic, Mgll, Mgst2, Mindy1, Mlkl, Mmp14,
Mvb12b, Myl10, Myo7a, Nedd9, Nlrc3, Nlrc5, Nlrp1b, Nr2c2, Oaf, Ogfrl1, Optn, Pacs2, Pag1, Parp14, Pcdh9, Pctp, Pde5a, Pear1, Pglyrp2, Pip5k1b, Pak1, Plaat3, Plch1, Plscr2, Pogk,
Polm, Prkd2, Prss16, Psmb9, Ptger2, Ptpre, Ptprm, Rab37, Ramp1, Rasa4, Rbmx, Rcsd1, Rdm1, Rhbdf2, Rhof, Rnf145, Rprm, Rps6ka2, S100a13, Sbk1, Scn4b, Sdc4, Sema4a, Septin1, Sh2d2a,
Sh3bp5, Sigirr, Siglecg, Sipa1l2, Sit1, Slc22a15, Slc22a8, Slc2a9, Slfn2, Smim24, Smpd1, Snn, Soat1, Sos2, Sp110, Spib, Sptbn1, St3gal1, St6gal1, Tap1, Tbrg1, Tedc1, Tenm4, Tgfb3, Tle4,
Tle6, Tm7sf3, Tmem121, Tmem132e, Tmsb10, Tnfrsf18, Tspan13, Tspan6, Tuba8, Txnrd3, Uba7, Ube2l6, Ubqln2, Uchl1, Ulbp1, Usp18, Usp43, Vav3, Zap70, Zbp1, Zfp268, Zfp462, Zfp704

Down-regulated or lower (250):
Cited1, Lrp5, Plpp5, Gpr137b, Nefh, Htra3, Cth, Meis2, Inpp5a, Gnao1, Heatr3, Mt2, Dtx4, Rangrf, Adarb1, Gaa, Pros1, Msx1, Col27a1, Gsto1, Rag1, Tacc2, Tspan4, Smyd2, Usp9y,
Ccdc40, Colec12, Gcat, Col4a6, Zfp512b, Ighv5-2, Lamc1, Klrb1c, Cul7, Slc7a3, Ank, Plscr4, Aldh2, Svil, Cdkn2a, Mical3, Reep6, Pfkm, Bnip3, Rpl35a-ps2, Pbx3, Retsat, Chrm4, Tspan3, Pter,
Trib2, Tmbim1, Ttpa, Zfp239, Lta, Nr2f1, Hck, Adarb2, Eid1, Jdp2, Prnp, Nr1d1, Fndc3c1, Slc35f2, Mcrip2, Zfp783, Nectin1, Gsn, Rhobtb3, Syndig1l, Cysltr1, Pank1, Rpl35a-ps6, Nptxr, Gm13370,
Hax1, Prkar2a, Ptk2, Cenpv, Pecr, Kdelr3, Plxna3, Gm10182, Tfap2a, Zic2, Sema5a, Bicd1, Tbc1d24, Cd248, Septin10, Col4a5, Ca12, Gpr63, Ak4, Naf1, Slc25a23, Rab39b, Plod2, Osr2, Luzp1,
Rnase11, Ankrd13b, Trgv2, Gm10240, Sema3a, Nkain1, Nfix, Dip2c, Ncs1, Hexa, H1f0, Dusp5, Cd36, Aco1, Vldlr, Rtn1, Aplp2, Ptov1, Tnfrsf19, Hmox1, Idh2, Rgs7bp, Ccnd1, Foxred2, Jcad,
Rag2, Elfn1, Spats2, Ccn3, Zdhhc2, Cd59b, Bahcc1, Mfsd2a, Ctse, Satb2, Ppm1e, Blvrb, Trgc4, Ero1a, Ddc, Tnnt2, Lgr4, Rbpms2, Ugt1a7c, Zc4h2, Serpinb1a, Uaca, Stc2, Nr3c2, Bche,
1810055G02Rik, Rpl35a-ps4, Spire1, Snx10, Gja1, Tsnax, Aldoc, Nek6, Ldlrad3, Adgrl2, Bank1, Tspan5, Espnl, Cdc42bpa, Cyb5a, Cd38, Dnhd1, Bmpr2, Pgam1, Ell2, Plxnb2, Hip1, Bag2, Bbs7, App,
Egln3, Slamf7, Psph, Prkaa2, Gnai1, Fzd7, Lingo3, Hoxb8, Marchf8, Pepd, Ccdc85c, Lgmn, Fmn2, Cldn12, Mt1, Tcf7l2, Nkd2, Shox2, Raph1, Csnk1e, Irs1, Sbf2, Hmx2, Plxna2, Crisp3,
Armcx2, Vpreb1b, Chd3, Fkbp11, Pla2g12a, Erc1, Atrnl1, Tmed3, Gpt2, Pla2g4a, Cox6a2, Sdc1, Tspan12, 2810025M15Rik, Tmem41a, Atg9b, Dennd2b, Rasal2, Gm10243, Myc, Niban1, Ppfibp1, Abcb10, Grb10, Pam,
Zfhx4, Slc44a1, Pkdcc, Isl2, Apbb2, Zfhx3, Zbtb32, Hbb-bh1, Lgals1, Clstn1, Dyrk4, Sdhaf4, Thrb, Robo2, Nupr1, Fam50b, Arhgef9, Smim13, Rpl35a-ps3, Fgf11, Cep85, Rnase9, Cpeb1, Garem1, Lhfpl1

Set: Stat5A-Knockout Stat5B-Knockout Bcr Ablp185 GSE121246 2
Study: GSE121246
